Organism: Homo sapiens
Source: Enrichr library HDSigDB Human 2021
Set type: gene signatures collected for Huntington's disease research
Resource: https://www.hdinhd.org/

Genes (12):
ANKH, ASAP2, CCL21, EML1, HDGF, HIPK1, LRRC8C, NEFH, NPRL3, PKP4, PTPA, STAR

Gene set: Up-regulated Genes In Blood From The 40 Wk MJD84.2 Mice GSE108069
Study: GSE108069
